BB-27-MC77_1uM
Homo sapiens, Harmonizome dataset NIBR DRUG-seq U2OS MoA Box Gene Expression Profiles

Dose=1uM (Novartis)

Set type: drug perturbation
Association: gene-drug perturbation associations by differential expression of gene following drug perturbation
Measurement: gene expression by RNA-seq

Increased expression (18):
- LGALS3BP (galectin 3 binding protein)
- MYL6 (myosin light chain 6)
- CD151 (CD151 molecule (Raph blood group))
- THOC6 (THO complex subunit 6)
- CCT3 (chaperonin containing TCP1 subunit 3)
- URGCP-MRPS24 (URGCP-MRPS24 readthrough)
- RPL8 (ribosomal protein L8)
- ENAM (enamelin)
- TUBB (tubulin beta class I)
- CD160 (CD160 molecule)
- IL3RA (interleukin 3 receptor subunit alpha)
- GSTP1 (glutathione S-transferase pi 1)
- PDXK (pyridoxal kinase)
- DFFA (DNA fragmentation factor subunit alpha)
- SURF1 (SURF1 cytochrome c oxidase assembly factor)
- LMNA (lamin A/C)
- MAGED1 (MAGE family member D1)
- FGF21 (fibroblast growth factor 21)

Decreased expression (14):
- ST20-MTHFS (ST20-MTHFS readthrough)
- VBP1 (VHL binding protein 1)
- TP53RK (TP53 regulating kinase)
- YPEL5 (yippee like 5)
- COX5A (cytochrome c oxidase subunit 5A)
- STOM (stomatin)
- RPL7A (ribosomal protein L7a)
- SLC25A12 (solute carrier family 25 member 12)
- RIOX1 (ribosomal oxygenase 1)
- WDR12 (WD repeat domain 12)
- YBX3 (Y-box binding protein 3)
- LUC7L3 (LUC7 like 3 pre-mRNA splicing factor)
- RPS4X (ribosomal protein S4 X-linked)
- RHEB (Ras homolog, mTORC1 binding)
